Organism: Rattus norvegicus
Source: Enrichr library TG GATES 2020
Set type: genes differentially expressed in rat or human cells and tissues after a compound
Resource: https://toxico.nibiohn.go.jp/english/

Genes (139):
- Abcc3 (ATP binding cassette subfamily C member 3)
- Adh4 (alcohol dehydrogenase 4 (class II), pi polypeptide)
- Agpat3 (1-acylglycerol-3-phosphate O-acyltransferase 3)
- Aldh1a1 (aldehyde dehydrogenase 1 family, member A1)
- Aldh1a7 (aldehyde dehydrogenase family 1, subfamily A7)
- ALDR5
- Angptl4 (angiopoietin-like 4)
- Aox1 (aldehyde oxidase 1)
- Apol9a (apolipoprotein L9a)
- Arl4a (ARF like GTPase 4A)
- Tat (tyrosine aminotransferase)
- Bcl2l11 (Bcl2-like 11)
- Bcl3 (BCL3, transcription coactivator)
- Bcl6 (BCL6, transcription repressor)
- Bhlhe40 (basic helix-loop-helix family, member e40)
- Ca2 (carbonic anhydrase 2)
- Cd14 (CD14 molecule)
- Cdh17 (cadherin 17)
- Cela1 (chymotrypsin like elastase 1)
- Cimap1b (ciliary microtubule associated protein 1B)
- Cish (cytokine inducible SH2-containing protein)
- Cldn3 (claudin 3)
- Creld2 (CRELD disulfide isomerase 2)
- CRXOS
- Crym (crystallin, mu)
- Cyp3a23-3a1 (cytochrome P450, family 3, subfamily a, polypeptide 23-polypeptide 1)
- Cyp7a1 (cytochrome P450 family 7 subfamily A member 1)
- Dab1 (DAB adaptor protein 1)
- Dact1 (dishevelled-binding antagonist of beta-catenin 1)
- Ddit4 (DNA-damage-inducible transcript 4)
- Dedd (death effector domain-containing)
- Dusp6 (dual specificity phosphatase 6)
- Edem1 (ER degradation enhancing alpha-mannosidase like protein 1)
- Efna5 (ephrin A5)
- Epb41 (erythrocyte membrane protein band 4.1)
- Exosc3 (exosome component 3)
- Exph5 (exophilin 5)
- Fasn (fatty acid synthase)
- Fbxo27 (F-box protein 27)
- Foxa2 (forkhead box A2)
- Foxh1 (forkhead box H1)
- Gadd45a (growth arrest and DNA-damage-inducible, alpha)
- Glod5 (glyoxalase domain containing 5)
- Got1 (glutamic-oxaloacetic transaminase 1)
- Gpam (glycerol-3-phosphate acyltransferase, mitochondrial)
- Gprasp3 (G protein-coupled receptor associated sorting protein family member 3)
- Gsta3 (glutathione S-transferase alpha 3)
- Gstp3 (glutathione S-transferase pi 3)
- Herpud1 (homocysteine inducible ER protein with ubiquitin like domain 1)
- Hycc2 (hyccin PI4KA lipid kinase complex subunit 2)
- Hyou1 (hypoxia up-regulated 1)
- Id3 (inhibitor of DNA binding 3)
- Ier2 (immediate early response 2)
- Ier3 (immediate early response 3)
- Ier5 (immediate early response 5)
- Igfbp1 (insulin-like growth factor binding protein 1)
- Ikzf5 (IKAROS family zinc finger 5)
- Il33 (interleukin 33)
- Ildr2 (immunoglobulin-like domain containing receptor 2)
- Ip6k2 (inositol hexakisphosphate kinase 2)
- Irf2bp2 (interferon regulatory factor 2 binding protein 2)
- Irf7 (interferon regulatory factor 7)
- Irx1 (iroquois homeobox 1)
- Isg15 (ISG15 ubiquitin-like modifier)
- Jchain (joining chain of multimeric IgA and IgM)
- Klf15 (KLF transcription factor 15)
- Lmnb1 (lamin B1)
- LOC100366216
- LOC100911030
- LOC102549203 (uncharacterized LOC102549203)
- LOC102553917
- Lox (lysyl oxidase)
- Ltc4s (leukotriene C4 synthase)
- Ly6e (lymphocyte antigen 6 family member E)
- Mbnl3 (muscleblind-like splicing regulator 3)
- Mid1ip1 (MID1 interacting protein 1)
- Mlc1 (modulator of VRAC current 1)
- Ms4a6a (membrane spanning 4-domains A6A)
- Msh3 (mutS homolog 3)
- Mt2 (metallothionein 2)
- Mx1 (MX dynamin like GTPase 1)
- Mx2 (MX dynamin like GTPase 2)
- Nedd9 (neural precursor cell expressed, developmentally down-regulated 9)
- Net1 (neuroepithelial cell transforming 1)
- Neurl1 (neuralized E3 ubiquitin protein ligase 1)
- Nfil3 (nuclear factor, interleukin 3 regulated)
- Nfkbia (NFKB inhibitor alpha)
- Nox4 (NADPH oxidase 4)
- Nrg1 (neuregulin 1)
- Oas1a (2'-5' oligoadenylate synthetase 1A)
- Obp3 (alpha-2u globulin PGCL4)
- Onecut1 (one cut homeobox 1)
- Osgin1 (oxidative stress induced growth inhibitor 1)
- Pcp4l1 (Purkinje cell protein 4-like 1)
- Pdk4 (pyruvate dehydrogenase kinase 4)
- Pdzrn3 (PDZ domain containing RING finger 3)
- Pim3 (Pim-3 proto-oncogene, serine/threonine kinase)
- Pkdcc (protein kinase domain containing, cytoplasmic)
- Plk2 (polo-like kinase 2)
- Pmepa1 (prostate transmembrane protein, androgen induced 1)
- Polg2 (DNA polymerase gamma 2, accessory subunit)
- Ppm1k (protein phosphatase, Mg2+/Mn2+ dependent, 1K)
- Proser2 (proline and serine rich 2)
- Prss32 (protease, serine, 32)
- Rasgef1b (RasGEF domain family, member 1B)
- Rchy1 (ring finger and CHY zinc finger domain containing 1)
- Rgs3 (regulator of G-protein signaling 3)
- Rhbdf1 (rhomboid 5 homolog 1)
- Rnd3 (Rho family GTPase 3)
- Rtp3 (receptor (chemosensory) transporter protein 3)
- Rtp4 (receptor (chemosensory) transporter protein 4)
- Sesn2 (sestrin 2)
- Slc22a8 (solute carrier family 22 member 8)
- Slc25a15 (solute carrier family 25 member 15)
- Slc30a3 (solute carrier family 30 member 3)
- Slfn3 (schlafen 3)
- Spring1 (SREBF pathway regulator in golgi 1)
- Ston2 (stonin 2)
- Sult2a2 (sulfotransferase family 2A, dehydroepiandrosterone (DHEA)-preferring, member 2)
- Sult2a6 (sulfotransferase family 2A, dehydroepiandrosterone (DHEA)-preferring, member 6)
- Tfpi2 (tissue factor pathway inhibitor 2)
- Tmed3 (transmembrane p24 trafficking protein 3)
- Tnfrsf9 (TNF receptor superfamily member 9)
- Tob2 (transducer of ERBB2, 2)
- Top2a (DNA topoisomerase II alpha)
- Trmt61a (tRNA methyltransferase 61A)
- Tsc22d3 (TSC22 domain family, member 3)
- Tsku (tsukushi, small leucine rich proteoglycan)
- Tssc4 (tumor suppressing subtransferable candidate 4)
- Tusc3 (tumor suppressor candidate 3)
- Ugt2a1 (UDP glucuronosyltransferase family 2 member A1)
- Ugt2b1 (UDP glucuronosyltransferase 2 family, polypeptide B1)
- Ugt2b34l1 (UDP glucuronosyltransferase 2 family, polypeptide B34 like 1)
- Unc5cl (unc-5 family C-terminal like)
- Usp2 (ubiquitin specific peptidase 2)
- Vgll4 (vestigial-like family member 4)
- Zdhhc23 (zDHHC palmitoyltransferase 23)
- Zfp189 (zinc finger protein 189)
- Zfp354a (zinc finger protein 354A)

Gene set: 7d TZM
